A549 JNJ-7706621 1ΜM 72H
Homo sapiens, Enrichr library Sciplex Drug Perturbation Signatures 2025

Set type: genes differentially expressed after treatment with a drug or compound
Resource: https://jaspar.elixir.no/

Up-regulated or higher (500):
AAK1 ABCC1 ABCC3 ABCC4 ABHD3 ABLIM1 ABTB2 ABTB3 ACER2 ACOX1 ACSL3 ACYP2 ADAM17 ADRA1B AEN AFF1 AFF4 AHI1 AKAP13 AKAP6 AKR1B1 ALPK2 ANK3 ANKRD17 ANKRD44
ANXA2 ANXA3 ANXA4 APP APTX ARFGEF2 ARHGAP12 ARHGAP18 ARHGAP29 ARHGAP5 ARHGEF12 ARID5B ARIH1 ARL15 ASPH ASPHD1 ATAD1 ATE1 ATP1A4 ATP1B1 ATP2B1 AVL9 AXL B4GALT5 BAIAP2L1
BAX BAZ2B BCAR3 BCL2L1 BCL2L13 BDNF BICDL1 BMPR1B BNC2 BOD1L1 BTBD10 CAB39 CACNB4 CACNG8 CAMK1D CAPN8 CAPZA1 CCND3 CCNT1 CCNY CD63 CDC42BPA CDC42BPB CDK6 CDR2
CEMIP CHD8 CHD9 CHKA CHORDC1 CLIP2 CLTC CNKSR3 CNNM1 CNNM2 CNOT2 CNTNAP3 CNTNAP3B COL4A3 CORO1C CP CPEB2 CPEB3 CPEB4 CPLANE1 CREM CRY1 CSNK1D CTPS1 CTSD
CUEDC1 CUX1 CXCL5 CXXC1 CYB5B CYP20A1 CYP24A1 CYSTM1 CYTH1 DAPK1 DDHD1 DENND4A DHRS3 DHX32 DLG1 DNAAF9 DNM3 DOCK4 DOCK5 DPYSL2 DRAM1 DSCAM DST DSTYK DUSP5
EAPP ECHDC2 EFNA5 EGFR ELL2 ENAH ENSA EPB41 EPB41L4A EPHA2 EPS8 ERC2 EREG ERMP1 ERN1 ERRFI1 ESYT2 ETNK1 ETV6 EXOC6B EXT1 EZR FAM107B FAM133B FBN2
FBXO32 FGD6 FHIT FLVCR1 FMNL2 FN1 FNBP1 FOSL1 FOSL2 FOXO1 FRMD5 FRMD8 FXYD2 GAA GABARAPL1 GALM GALNT1 GCC2 GCNT3 GLS2 GNA13 GNAI1 GOLGB1 GOLM2 GON4L
GPCPD1 GPR75-ASB3 GPRC5A GRAMD1B GRID1 GSAP GSK3B GSN H2AC6 H2BC5 HEATR5A HEATR5B HERC4 HIF1A HIP1 HKDC1 HMG20A HMGCS1 HMOX1 HOMER2 HOOK2 IGF1R IGSF1 IKBIP IL1R1
INPP4B INSR INTS6 IQCB1 IQCJ-SCHIP1 IRAK2 IRF2BP2 ITGA2 ITGA3 ITGAV ITGB1 ITGB5 ITM2C ITPR2 ITPRID2 JAK2 JMJD1C KANK1 KANTR KHDC4 KIF2A KIF3C KLF5 KLF6 KLF7
KLHL18 KLHL24 KLRG1 KMT5B LDLR LHFPL2 LIMA1 LIMCH1 LIPH LITAF LMCD1 LMNA LPGAT1 LPP LRMDA LRP6 LRRK2 LSM14A LTBP1 MALT1 MAML2 MAML3 MAP1B MAP2K3 MAP3K14
MAP3K8 MAP3K9 MAPK6 MBNL1 MBNL2 MCTP1 MDM2 METTL23 MIB1 MKLN1 MMD MPRIP MTHFD1L MTIF2 MUC13 MYOF N4BP2L2 NAPEPLD NBEAL1 NCEH1 NECTIN2 NEDD4 NEK1 NFAT5 NFE2L2
NFX1 NPAS2 NQO1 NR1D2 NR4A1 NRDC NRG1 NRG4 NRIP1 NSD1 NSMCE2 NT5C2 NT5DC3 NTN4 OCIAD1 OGDH ORAI2 ORC4 OSBPL3 OSBPL9 OSGIN2 OSMR PANK2 PAPPA PAQR5
PARN PCDHB16 PCED1B PCSK5 PCSK6 PDLIM1 PELI1 PFKP PIGB PIK3C2A PLA2G4A PLA2R1 PLAUR PLCB1 PLCD3 PLCE1 PLEKHH2 PLPP1 PNKD POC1B POLH POLR2A PPA1 PPFIBP1 PPM1B
PPME1 PPP3CA PPP4R3A PRAG1 PREPL PRG2 PRSS23 PRXL2A PSEN1 PSME4 PTBP3 PTGR1 PTGS2 PTPN12 PTPRJ PTPRK QRICH1 RAB10 RALY RAP1GAP2 RAPH1 RARRES1 RASAL2 RASEF RASSF3
RB1CC1 RBMS2 RDH10 REEP3 REV3L RGS17 RHEB RHPN2 RIMKLB RIOK3 RNF10 RNF217 RNF24 ROCK2 RRM2B RTN3 RUVBL2 S100A4 SAMD12 SAMD4A SAV1 SCRN1 SEMA4A SEPTIN9 SERINC5
SERPINE1 SETBP1 SETD7 SGPP1 SH3KBP1 SINHCAF SLC16A5 SLC17A5 SLC20A1 SLC25A21 SLC2A6 SLC35F5 SLC38A6 SLC39A10 SLC7A11 SLC7A5 SLTM SMAD3 SMAD6 SMIM31 SMOX SNX25 SNX8 SOCS6 SOX4
SPAG9 SPECC1 SPINT2 SPRED1 SPRED2 SQSTM1 SREBF2 SRP54 SRPK2 STAT3 STYXL1 SUCO SUPT6H SYAP1 SYT1 SYTL2 TAC4 TACC1 TACC2 TAF15 TANC1 TANK TAOK3 TBC1D12 TBC1D4
TBC1D8 TCP11L1 TCP11L2 TENT2 TET1 TFPI TGFB2 TGFBR3 TGIF1 THSD7A TIGAR TIMP2 TIPARP TM4SF20 TM7SF3 TM9SF3 TMC5 TMC7 TMCC1 TMEM156 TMTC2 TNFRSF10A TNFRSF10B TNFRSF10D TNFRSF21
TNFSF15 TNS3 TOR1AIP1 TPD52L1 TPM4 TRIML2 TRIP11 TRIP12 TSC22D2 TSPAN3 TSTD2 TTC19 TXN2 TXNRD1 UACA UBE2H UBE3C UBN1 UGDH UNC13A USP36 USP53 USP54 UTRN UVRAG
VASP VCL VMP1 VPS13C VPS13D WDFY1 WDR59 WSB1 WWTR1 XPO1 YAF2 YAP1 YWHAG YWHAZ ZBTB35 ZBTB38 ZFAND3 ZFP36L1 ZHX2 ZKSCAN1 ZMYM2 ZNF254 ZNF704 ZNFX1 ZSWIM7

Down-regulated or lower (500):
VTI1A, XRCC4, BLM, ST6GAL2, RPL14, EIF4B, RPL5, DLGAP3, BRWD3, COBL, TKT, MKI67, ERC1, YWHAE, SPIDR, RBMX, NCOA3, NUP210, STXBP4, HACD3, MAP7, LASP1, ZSWIM6, RPS5, XRCC5,
INTS2, PDE7A, KMT2D, RPN2, GABRB3, SUCLG2, EIF5B, BRAF, GLIS3, NUCKS1, DMXL2, CSE1L, PA2G4, FANCI, PRDX1, LARP1, WDR33, CENPF, IPO7, IQGAP1, GPBP1, BRI3BP, IMMT, RBM15, AGR2,
PFN1, S100A6, NCOA6, BTBD7, ASPM, LRIF1, RAN, RNF111, EIF4G1, SMG1, FBL, VGLL4, MSL2, KRT18, RUFY2, GMDS, KARS1, PDE3A, FBXW7, GRB2, GSR, RFX3, SLC22A3, VPS72, PHACTR2,
DDX6, LCLAT1, CD151, FLNB, ASH1L, USP3, ACTN4, ATXN1, SCN8A, RPL26, HNRNPUL1, RPS8, PDE1C, ZCCHC7, ARID4B, ERBB3, RPS11, RPS16, BRIP1, H4C3, ARB2A, AP2S1, MLLT3, SHTN1, PLCH1,
CLU, XPNPEP3, WDR62, FANCL, SRGAP1, TRIM28, KIF4A, ATAD5, CEP112, CCDC57, LYRM4, MRPL13, RPS18, PARD3, SPTBN1, GPATCH8, PCDH9, PTMS, SF3B3, RCOR1, SBF2, ILF3, SLC1A5, RMND5B, CSGALNACT1,
ZNF638, DENND5B, IPO5, RICTOR, UXS1, ELF2, SRPK1, EPG5, TCF7L2, ZNF562, NRP1, CCNYL1, EIF4G3, TNFRSF1A, ASXL1, FTL, TRIM37, IGF2BP3, JMJD8, PRRC2C, CYCS, CREB1, RHBDD3, DDX52, SF3B2,
ASTN2, PKP4, POTEF, SMG6, CDKAL1, YWHAB, ALDH3B1, PLXNA2, PDLIM5, GALNT2, IGFBP4, ALDH1A1, RBM33, SIPA1L3, PBRM1, SF3B1, CKAP5, TMED3, IGFBP3, ULK4, RSF1, GPX2, SCFD1, CBR1, PCNX2,
TPT1, NOLC1, DHX30, RPS23, SCMH1, USP32, FGA, GTF2I, ATP5F1B, PKN2, BRCA1, ZNF207, EEF1D, FBXO21, GCLC, CLIP1, CCS, DGKD, RPH3AL, FARS2, PDE4D, S100A10, AGTPBP1, PHF14, CAMK2D,
GJD3, NFE2L1, NFIA, VCAN, DOCK1, RBL1, RPS7, S100A11, TMEM87A, TPX2, RAD51B, SUMF2, TTC28, PLEKHA6, RPS14, RPL15, LAMB1, PHIP, MYO10, CPSF6, VOPP1, TTF2, ATP2A2, RPL27A, RPS6,
HEATR1, NIPSNAP1, SSH2, RBFOX3, KNTC1, TNRC6A, RPL35, MLLT10, DICER1, USP37, RRBP1, PSMD11, SH3D19, TLK2, SLC25A37, CA12, TMSB10, IGSF11, CTNNA1, PLEC, EML4, SNRPB, SKAP2, ARID1B, ARID2,
BRD4, SUMF1, CBFB, UBE2G1, EHMT1, SRBD1, RHBDD1, TSC2, MED13L, KDELR1, MCM9, KRT7, GDI2, RABEP1, CRLF3, FLOT2, PRKRIP1, MORF4L1, FBXW11, POLA1, CENPP, TBL1XR1, PABPC1, OLA1, PUS7,
ADAM10, COP1, AGAP1, IMMP1L, LARP4B, SFPQ, POLR1A, DIAPH2, ARHGDIA, VIM, RACK1, HDAC8, CLASP2, PITPNC1, PAPOLA, HDLBP, KMT2A, MAP3K20, RPL37A, TPI1, TPR, UBA2, WAC, PHGDH, KRT8,
CPLX2, TC2N, KIAA0319L, RPL30, MCU, EIF4G2, SEC24A, PRKDC, SLC12A2, ATAD2, IP6K1, RPLP0, SHANK2, SKA2, DNAJC5, ADCY8, FAF1, KPNB1, MIS18BP1, WWOX, PUM2, MCM4, ATG7, VCP, KPNA2,
FGB, TLN1, AKR1C3, CALU, RPS12, CDK13, LGR4, DARS1, PPP1R12A, RPS15, AKR1C2, PLD5, STX8, UBL4A, BRWD1, RHOBTB1, MED13, CHD1L, RPS9, PPP1R9A, DHRS7B, RPS29, CACNA1D, PDE4B, MTREX,
EIF1, STK24, RPLP1, RAD23B, HDGF, RAB2A, MRPS35, THADA, SHPRH, MRPS18B, SNX5, RPLP2, ANAPC11, MPHOSPH9, UBE2R2, CAPNS1, URI1, PM20D1, H1-10, ALDH3A1, CENPB, TDRD3, BCLAF1, ACTG1, CLASP1,
CMIP, RNF213, KANSL1, SSR3, SIN3A, MUC5AC, DIAPH3, TUBB, DHX57, CDK5RAP2, PDE10A, MTCL2, ACACA, GAPDH, RAP1B, C5, HSP90AA1, METTL16, CEP78, KPNA6, TOP2A, CDC27, PTMA, MGST1, ELP4,
RPL4, RPS19, KIAA0232, PRELID2, RPL13A, SFT2D2, NEB, CCND1, EIF2AK1, RPS3, PSMD1, UBC, SLC3A2, GNPDA1, RPL28, KIAA1671, PRR14L, MAP4K4, KDM2A, LARGE1, EFTUD2, HP1BP3, LIMD1, MYO19, LOC112694756,
GLI2, TGFBI, RPS17, PHF12, FUS, FBXO17, GPC6, RPL19, CEP192, STX18, NTRK3, CEP135, ZNF875, RPS6KA3, DHTKD1, ACLY, UBE2E2, PSMA3, ANKRD11, AKAP12, SH3PXD2A, POLR2L, PHACTR4, TUBA1B, PRC1,
CATSPERB, PKM, ZNF652, HSPD1, ARHGAP11B, ZRANB3, BID, FTH1, BSG, H3-3B, ANKFY1, FBXO11, CCDC138, ANP32B, CENPE, BCAS3, HIPK3, XRCC2, NLN, MAD1L1, RALGPS2, SMIM44, SETD5, COX8A, DHDDS,
FTSJ3, MYO9A, AP3B1, CACNA2D1, RPL23A, ARHGAP35, RHOT1, RPL18, KRT81, KIF11, MAP4K3, TAOK1, PTK2, HSP90AB1, CD44, RRM1, TAF1, ELF3, TAGLN2, KIFC3, IPO9, RPL8, ENO1, BTN3A3, TBC1D5
